Set: Verapamil_HS-578T
Species: Homo sapiens
Database: Harmonizome dataset Tahoe Therapeutics Tahoe 100M Perturbation Atlas
Description: Verapamil perturbation in HS-578T cell line (Tahoe Therapeutics)
Set type: drug perturbation
Association: gene-drug perturbation associations by differential expression of gene following drug perturbation
Measurement: gene expression by RNA-seq

Increased expression (100):
- TRIO (trio Rho guanine nucleotide exchange factor)
- DLG1 (discs large MAGUK scaffold protein 1)
- KCNMA1 (potassium calcium-activated channel subfamily M alpha 1)
- CADM1 (cell adhesion molecule 1)
- IGFBP3 (insulin like growth factor binding protein 3)
- FNDC3B (fibronectin type III domain containing 3B)
- GBE1 (1,4-alpha-glucan branching enzyme 1)
- NAV2 (neuron navigator 2)
- SPOCK1 (SPARC (osteonectin), cwcv and kazal like domains proteoglycan 1)
- PRELID2 (PRELI domain containing 2)
- CCNL1 (cyclin L1)
- CAMTA1 (calmodulin binding transcription activator 1)
- ZFP36 (ZFP36 zinc finger CCCH-type)
- RBMS3 (RNA binding motif single stranded interacting protein 3)
- FOSL1 (FOS like 1, AP-1 transcription factor subunit)
- PDE10A (phosphodiesterase 10A)
- GRB10 (growth factor receptor bound protein 10)
- NDRG1 (N-myc downstream regulated 1)
- UBR5 (ubiquitin protein ligase E3 component n-recognin 5)
- ROBO1 (roundabout guidance receptor 1)
- GSK3B (glycogen synthase kinase 3 beta)
- KAZN (kazrin, periplakin interacting protein)
- TOP2A (DNA topoisomerase II alpha)
- ERRFI1 (ERBB receptor feedback inhibitor 1)
- CSF1 (colony stimulating factor 1)
- RICTOR (RPTOR independent companion of MTOR complex 2)
- ATP13A3 (ATPase 13A3)
- TSC22D2 (TSC22 domain family member 2)
- TMEM39A (transmembrane protein 39A)
- TGFBI (transforming growth factor beta induced)
- SPAG9 (sperm associated antigen 9)
- KIRREL3 (kirre like nephrin family adhesion molecule 3)
- DYM (dymeclin)
- RNF145 (ring finger protein 145)
- SESN2 (sestrin 2)
- LHFPL2 (LHFPL tetraspan subfamily member 2)
- RABGEF1 (RAB guanine nucleotide exchange factor 1)
- RNF220 (ring finger protein 220)
- NALF1 (NALCN channel auxiliary factor 1)
- MRTFA (myocardin related transcription factor A)
- AKT3 (AKT serine/threonine kinase 3)
- GOLPH3 (golgi phosphoprotein 3)
- KIF13A (kinesin family member 13A)
- AGRN (agrin)
- YEATS2 (YEATS domain containing 2)
- SLMAP (sarcolemma associated protein)
- OSBPL9 (oxysterol binding protein like 9)
- ESYT2 (extended synaptotagmin 2)
- KIAA1328 (KIAA1328)
- P4HB (prolyl 4-hydroxylase subunit beta)
- UAP1 (UDP-N-acetylglucosamine pyrophosphorylase 1)
- SMYD3 (SET and MYND domain containing 3)
- HDAC9 (histone deacetylase 9)
- PDK3 (pyruvate dehydrogenase kinase 3)
- HIP1 (huntingtin interacting protein 1)
- SNX3 (sorting nexin 3)
- CDON (cell adhesion associated, oncogene regulated)
- CTTNBP2NL (CTTNBP2 N-terminal like)
- TENT5A (terminal nucleotidyltransferase 5A)
- SUCO (SUN domain containing ossification factor)
- BRD4 (bromodomain containing 4)
- AGPAT5 (1-acylglycerol-3-phosphate O-acyltransferase 5)
- LARGE1 (LARGE xylosyl- and glucuronyltransferase 1)
- REV3L (REV3 like, DNA directed polymerase zeta catalytic subunit)
- SNX14 (sorting nexin 14)
- ZMAT4 (zinc finger matrin-type 4)
- ATP2C1 (ATPase secretory pathway Ca2+ transporting 1)
- YAP1 (Yes1 associated transcriptional regulator)
- EFNA5 (ephrin A5)
- ADAM17 (ADAM metallopeptidase domain 17)
- TMEM178B (transmembrane protein 178B)
- EVI5 (ecotropic viral integration site 5)
- NT5DC3 (5'-nucleotidase domain containing 3)
- CCDC88A (coiled-coil and HOOK domain protein 88A)
- HM13 (histocompatibility minor 13)
- SOX9 (SRY-box transcription factor 9)
- FAM193B (family with sequence similarity 193 member B)
- PLAUR (plasminogen activator, urokinase receptor)
- TXNDC11 (thioredoxin domain containing 11)
- SLC22A23 (solute carrier family 22 member 23)
- CA8 (carbonic anhydrase 8 (inactive))
- CYLD (CYLD lysine 63 deubiquitinase)
- DIAPH3 (diaphanous related formin 3)
- ZCCHC7 (zinc finger CCHC-type containing 7)
- UBR2 (ubiquitin protein ligase E3 component n-recognin 2)
- RNF149 (ring finger protein 149)
- ASAP1 (ArfGAP with SH3 domain, ankyrin repeat and PH domain 1)
- ANKMY2 (ankyrin repeat and MYND domain containing 2)
- GRK5 (G protein-coupled receptor kinase 5)
- CD109 (CD109 molecule)
- SHOC2 (SHOC2 leucine rich repeat scaffold protein)
- ADAR (adenosine deaminase RNA specific)
- NR3C1 (nuclear receptor subfamily 3 group C member 1)
- HSPG2 (heparan sulfate proteoglycan 2)
- LCORL (ligand dependent nuclear receptor corepressor like)
- PTBP3 (polypyrimidine tract binding protein 3)
- IER2 (immediate early response 2)
- SPRED2 (sprouty related EVH1 domain containing 2)
- SEC61A1 (SEC61 translocon subunit alpha 1)
- PGM3 (phosphoglucomutase 3)

Decreased expression (100):
- VIM (vimentin)
- HSPA5 (heat shock protein family A (Hsp70) member 5)
- GAPDH (glyceraldehyde-3-phosphate dehydrogenase)
- FN1 (fibronectin 1)
- COL1A1 (collagen type I alpha 1 chain)
- COL1A2 (collagen type I alpha 2 chain)
- COL6A3 (collagen type VI alpha 3 chain)
- HSP90B1 (heat shock protein 90 beta family member 1)
- CALR (calreticulin)
- SERPINE1 (serpin family E member 1)
- TMSB10 (thymosin beta 10)
- STC1 (stanniocalcin 1)
- CXCL8 (C-X-C motif chemokine ligand 8)
- UBC (ubiquitin C)
- ENO1 (enolase 1)
- FBN1 (fibrillin 1)
- PABPC1 (poly(A) binding protein cytoplasmic 1)
- SPARC (secreted protein acidic and cysteine rich)
- CD44 (CD44 molecule (IN blood group))
- ASPH (aspartate beta-hydroxylase)
- INHBA (inhibin subunit beta A)
- LDHA (lactate dehydrogenase A)
- CANX (calnexin)
- TPM4 (tropomyosin 4)
- HSP90AB1 (heat shock protein 90 alpha family class B member 1)
- AHNAK (AHNAK nucleoprotein)
- PTMA (prothymosin alpha)
- RPL35A (ribosomal protein L35a)
- EEF2 (eukaryotic translation elongation factor 2)
- PKM (pyruvate kinase M1/2)
- IER3 (immediate early response 3)
- TMSB4X (thymosin beta 4 X-linked)
- ACTG1 (actin gamma 1)
- MYH9 (myosin heavy chain 9)
- CALU (calumenin)
- RPS8 (ribosomal protein S8)
- MARCKS (myristoylated alanine rich protein kinase C substrate)
- YWHAZ (tyrosine 3-monooxygenase/tryptophan 5-monooxygenase activation protein zeta)
- RPL26 (ribosomal protein L26)
- ITGB1 (integrin subunit beta 1)
- LGALS1 (galectin 1)
- COL5A1 (collagen type V alpha 1 chain)
- HNRNPA2B1 (heterogeneous nuclear ribonucleoprotein A2/B1)
- HMGA2 (high mobility group AT-hook 2)
- HLA-B (major histocompatibility complex, class I, B)
- S100A6 (S100 calcium binding protein A6)
- COL6A1 (collagen type VI alpha 1 chain)
- LOC112694756 (uncharaterized LOC112694756)
- TPT1 (tumor protein, translationally-controlled 1)
- RPL23 (ribosomal protein L23)
- YBX1 (Y-box binding protein 1)
- RPS27A (ribosomal protein S27a)
- PLOD2 (procollagen-lysine,2-oxoglutarate 5-dioxygenase 2)
- MT1X (metallothionein 1X)
- EIF1 (eukaryotic translation initiation factor 1)
- NPM1 (nucleophosmin 1)
- IL6 (interleukin 6)
- NAP1L1 (nucleosome assembly protein 1 like 1)
- MT2A (metallothionein 2A)
- CDH13 (cadherin 13)
- HDLBP (high density lipoprotein binding protein)
- VEGFA (vascular endothelial growth factor A)
- LOX (lysyl oxidase)
- PLEC (plectin)
- S100A9 (S100 calcium binding protein A9)
- GNB1 (G protein subunit beta 1)
- VCAN (versican)
- S100A10 (S100 calcium binding protein A10)
- TFPI (tissue factor pathway inhibitor)
- RPS6 (ribosomal protein S6)
- RPL12 (ribosomal protein L12)
- RAD21 (RAD21 cohesin complex component)
- F3 (coagulation factor III, tissue factor)
- FTL (ferritin light chain)
- PSD3 (pleckstrin and Sec7 domain containing 3)
- HSP90AA1 (heat shock protein 90 alpha family class A member 1)
- COL6A2 (collagen type VI alpha 2 chain)
- LAMC1 (laminin subunit gamma 1)
- CTSB (cathepsin B)
- EIF4A1 (eukaryotic translation initiation factor 4A1)
- PDIA4 (protein disulfide isomerase family A member 4)
- IQGAP1 (IQ motif containing GTPase activating protein 1)
- RPL8 (ribosomal protein L8)
- RPL5 (ribosomal protein L5)
- SOD2 (superoxide dismutase 2)
- RPL11 (ribosomal protein L11)
- RPS20 (ribosomal protein S20)
- RPLP1 (ribosomal protein lateral stalk subunit P1)
- ITGA2 (integrin subunit alpha 2)
- LIMS1 (LIM zinc finger domain containing 1)
- ARL4C (ARF like GTPase 4C)
- RPS24 (ribosomal protein S24)
- LMNA (lamin A/C)
- EXT1 (exostosin glycosyltransferase 1)
- LOXL2 (lysyl oxidase like 2)
- RPS13 (ribosomal protein S13)
- LMAN1 (lectin, mannose binding 1)
- SLC39A14 (solute carrier family 39 member 14)
- B2M (beta-2-microglobulin)
- ADAM9 (ADAM metallopeptidase domain 9)
